Organism: Homo sapiens
Source: CM4AI KOLF21J CRISPRi Gene Perturbation Atlas, Harmonizome

Up-regulated genes (229):
ABCA10, ABHD12, ABI3BP, ACKR1, ACTL8, ADAMTS18, ADRB2, ALDH1A1, ALX4, AMN, APOBEC4, ARHGAP35, ARL13A, ASB4, ATP1B1, AVPR1B, BIN3, BMX, BOLA3, BTLA, C11orf42, C13orf42, C18orf63, C1orf74, C1QTNF6,
C1QTNF8, C5AR2, C5orf46, C8orf34, C8orf89, CA5A, CA7, CATSPER3, CBLN3, CCDC9B, CCL27, CD200, CDCP2, CFAP100, CLEC9A, COLEC10, COX4I2, CPLX4, CSF2RB, CSTA, CSTL1, CTXND1, CXCL1, CYP2A6, CYP4B1,
DDX59, DIRAS2, DTYMK, DUSP29, DUXB, EEIG2, EFCAB11, ELFN1, ERICH6, ERICH6B, ETNPPL, FAAP100, FBXO47, FGF21, FMO3, FMR1NB, FNDC9, GARIN6, GBP4, GIMAP4, GMCL2, GNAT1, GOLGA8R, GPR149, GPR33,
GPRC5A, GRAMD2B, GRAP2, GRIFIN, GUCY1A1, HBP1, HEXIM2, HLA-DQB2, HPGDS, HRG, HSD3B7, HSPB9, HUS1B, IFITM10, IGSF6, IL33, IRGQ, ITGA2B, ITGA8, KASH5, KCNE4, KHDC1L, KLB, KLF4, KLHL6,
KLK14, LOC102724877, LOC124905976, LOXL4, LRRC4, LRRC63, LRRC74B, LRRN4, LRTM3, LYL1, MAG, MAGEC3, MAMLD1, MAPK8IP2, ME1, MEPE, METTL17, MLF2, MMP19, MROH1, MS4A15, MTUS2, MXD3, MYL7, MYT1,
NFIB, NKAIN2, NOC3L, NPAP1, NPAS4, NPC2, NR1H2, NR1H4, NUDT14, OOSP1, OR14A2, OR1L6, OR56A4, OR8H1, OTOP1, PAX5, PCP4L1, PDCD1, PDE12, PDZD9, PGBDF, PGLYRP2, PIGZ, PLEK2, PLEKHO2,
PPP1R3A, PRR18, PTH, QPCTL, RAB44, RAD9B, RBM12B, RCC2, REXO5, RFPL3, RHAG, ROM1, RPS27L, RSPH14, RXFP2, S100G, SAG, SAMD11, SARDH, SDC3, SEMA5A, SEMA5B, SETSIP, SFTA2, SIX6,
SLAIN1, SLC13A5, SLC17A2, SLC22A14, SLC22A24, SLC28A2, SLC36A2, SMIM15, SMIM32, SMIM34, SMIM5, SMPD1, SMPX, SOX30, SP100, SPINK8, SPMIP1, SPTSSA, SRPK3, SSTR3, STING1, STK39, SUMO2, SYNJ2BP, SYPL2,
TARS1, TAS2R3, TDRD6, TGM6, THPO, THSD1, TMIGD3, TMPRSS4, TMPRSS6, TNFRSF14, TOMM40, TRARG1, TREML1, TRIM15, TRPV5, TUBB8, USH1G, UTS2R, VEGFD, WFDC1, WFDC6, WNT2, WT1, ZNF185, ZNF354A,
ZNF492, ZNF532, ZNF622, ZNF648

Silenced gene: RNF10
